Silenced gene: EIF4EBP3
Species: Homo sapiens
Database: CM4AI KOLF21J CRISPRi Gene Perturbation Atlas, Harmonizome

Up-regulated genes (304):
ABCB9, ABLIM3, ACTR3C, ADGRD1, ADGRF4, ADH1A, ADIRF, AGAP2, AGFG2, AKR1B15, ALKAL1, ALPK1, AMBP, ANGPTL2, ANXA2R, APH1B, ARAF, ARHGAP40, ARL5C, ARMC7, ASB2, ASIP, ATAD5, ATG2A, ATP10A,
ATRN, B3GNT5, BBS5, BCO1, BDKRB1, BMP3, BTC, C22orf42, CA13, CACNG2, CARNS1, CASQ1, CCDC27, CCN5, CCN6, CCNO, CD226, CDH17, CELF3, CEP76, CETN3, CFAP141, CHD4, CHRND, CHST8,
CLDN5, CLIC5, CNTF, CNTN5, COL6A6, CORT, CPHXL, CREG2, CRHR1, CTXND2, CYP26A1, CYP2A13, CYP2E1, CYP4A11, CYP4B1, CYSRT1, DACH1, DBH, DCTN3, DGAT2L6, DHRSX, DKK2, DMRT3, DNAAF8, DNAI1,
DOK6, DPYD, DRC12, DRICH1, DSG1, DUS3L, DUSP29, DYNLT2B, DZANK1, EHMT1, EID3, EIF4B, ELFN2, ENPP3, ERCC6L2, ERN2, ETNPPL, EXOC1L, F5, F8A1, FAM161B, FAM169A, FAM178B, FAM221B, FANCA,
FGF8, FLNA, FNDC11, FSCN2, FUT6, FZD1, GABRG1, GALNT9, GCK, GFI1, GIMAP4, GJA9, GJC2, GLO1, GNAT3, GNRHR, GPAT2, GPD1, GPR62, GRIN1, HAL, HIC1, HLA-F, HNRNPDL, HS2ST1,
HSD17B13, HTR6, IGFBP7, IGFL2, IL1RAPL1, IMPDH1, IP6K3, IQCN, IRAG2, IRF8, ISL1, IZUMO4, JSRP1, KCNA2, KCNJ2, KCNN4, KCTD16, KLF12, KLF14, KLHL10, KLKB1, KLRF1, KRT15, KRT17, LEF1,
LLGL1, LMAN2, LOC107986837, LRRN4CL, LTB, LTF, LYG1, LYZL6, MANF, MAPK9, MIA2, MOG, MPPED1, MRPS27, MRS2, MUC20, MX2, MYH7B, MYO16, MYOT, MYOZ1, N4BP2, NAA11, NAV3, NBPF10,
NCK2, NDST2, NIPAL4, NLRC3, NLRP6, NMBR, NOX1, NPAP1, NRSN1, NT5C1A, NUTM1, NUTM2A, NXPE2, OR2A14, OR2L2, ORM2, OSBPL9, P2RX4, PANX2, PARP10, PAX6, PCDHGB2, PDE2A, PEAR1, PENK,
PKHD1L1, PLA2G5, PNPLA1, POLR1H, POTEJ, PPEF1, PPP1R9B, PRELP, PRMT8, PROM1, PRPH, PSMA8, RAB38, RAB4A, RAD54L, RASSF3, REL, RFPL2, RGPD4, RIMKLB, RIN1, RNF135, RNF227, RPL4, RSAD2,
RSPH10B, RUMY4, S100A14, S1PR5, SCARF1, SCN3B, SCNN1B, SDR16C5, SECTM1, SERPINA5, SERPINB8, SFSWAP, SFXN3, SGIP1, SHISA2, SHISA3, SHISA6, SHOX, SLC13A3, SLC23A3, SLC25A41, SLC28A1, SLC2A2, SLC32A1, SLC39A4,
SLC5A10, SLC6A2, SMTNL1, SOX5, SP7, SPINK4, SPINK6, SPMAP2L, SPX, SSTR3, SSX3, ST8SIA3, SULT1C3, TAS2R43, TAS2R50, TAX1BP1, TEKT5, TEX29, TIGIT, TM4SF1, TMEM100, TMEM120B, TMEM176B, TMEM273, TMEM31,
TMIGD1, TNFRSF6B, TNFSF10, TNRC6B, TRADD, TRIM77, TSC22D3, TSEN15, TSPAN14, TTC24, UGT1A8, UROC1, USP50, UTS2B, WDR20, WDR64, WFDC8, YME1L1, ZBTB35, ZFYVE1, ZNF148, ZNF436, ZNF597, ZNF684, ZNF703,
ZNF736, ZNF750, ZNF831, ZNF835
